Gene list: Berbamine (dihydrochloride)_AN3 CA
Species: Homo sapiens
Database: Harmonizome dataset Tahoe Therapeutics Tahoe 100M Perturbation Atlas
Description: Berbamine (dihydrochloride) perturbation in AN3 CA cell line (Tahoe Therapeutics)
Set type: drug perturbation
Association: gene-drug perturbation associations by differential expression of gene following drug perturbation
Measurement: gene expression by RNA-seq

Increased expression (100):
- PRKG1 (protein kinase cGMP-dependent 1)
- PRELID2 (PRELI domain containing 2)
- ARID1B (AT-rich interaction domain 1B)
- MED13L (mediator complex subunit 13L)
- TRA2A (transformer 2 alpha homolog)
- FGFR1 (fibroblast growth factor receptor 1)
- ARHGAP21 (Rho GTPase activating protein 21)
- THSD4 (thrombospondin type 1 domain containing 4)
- EIF4H (eukaryotic translation initiation factor 4H)
- OGA (O-GlcNAcase)
- KAZN (kazrin, periplakin interacting protein)
- PRRC2A (proline rich coiled-coil 2A)
- PDE10A (phosphodiesterase 10A)
- FGFR2 (fibroblast growth factor receptor 2)
- NFIB (nuclear factor I B)
- SRRM2 (serine/arginine repetitive matrix 2)
- DYNC1H1 (dynein cytoplasmic 1 heavy chain 1)
- SFPQ (splicing factor proline and glutamine rich)
- CLTC (clathrin heavy chain)
- XPO1 (exportin 1)
- EYA1 (EYA transcriptional coactivator and phosphatase 1)
- CDK19 (cyclin dependent kinase 19)
- TRERF1 (transcriptional regulating factor 1)
- BTAF1 (B-TFIID TATA-box binding protein associated factor 1)
- MEOX2 (mesenchyme homeobox 2)
- UBE2G2 (ubiquitin conjugating enzyme E2 G2)
- FBXL7 (F-box and leucine rich repeat protein 7)
- ATG5 (autophagy related 5)
- KDM6A (lysine demethylase 6A)
- BNIP3 (BCL2 interacting protein 3)
- PPFIBP1 (PPFIB scaffold protein 1)
- DNAJC1 (DnaJ heat shock protein family (Hsp40) member C1)
- ITGAV (integrin subunit alpha V)
- RPL3 (ribosomal protein L3)
- BCLAF1 (BCL2 associated transcription factor 1)
- LOC112694756 (uncharaterized LOC112694756)
- ADNP (activity dependent neuroprotector homeobox)
- EEF1A1 (eukaryotic translation elongation factor 1 alpha 1)
- YEATS2 (YEATS domain containing 2)
- PANK3 (pantothenate kinase 3)
- ERBIN (erbb2 interacting protein)
- PARD3 (par-3 family cell polarity regulator)
- RBM33 (RNA binding motif protein 33)
- FLNA (filamin A)
- ZNF207 (zinc finger protein 207)
- VEZT (vezatin, adherens junctions transmembrane protein)
- DIPK2A (divergent protein kinase domain 2A)
- PIAS2 (protein inhibitor of activated STAT 2)
- CAMTA1 (calmodulin binding transcription activator 1)
- NCKAP1 (NCK associated protein 1)
- FMNL2 (formin like 2)
- ADGRA3 (adhesion G protein-coupled receptor A3)
- RIMKLB (ribosomal modification protein rimK like family member B)
- BCKDHB (branched chain keto acid dehydrogenase E1 subunit beta)
- EPC1 (enhancer of polycomb 1)
- ROBO1 (roundabout guidance receptor 1)
- UBA6 (ubiquitin like modifier activating enzyme 6)
- FBN1 (fibrillin 1)
- HNRNPH3 (heterogeneous nuclear ribonucleoprotein H3)
- KIAA1958 (KIAA1958)
- DNAJB6 (DnaJ heat shock protein family (Hsp40) member B6)
- PDIA3 (protein disulfide isomerase family A member 3)
- BCOR (BCL6 corepressor)
- MRTFA (myocardin related transcription factor A)
- P4HA1 (prolyl 4-hydroxylase subunit alpha 1)
- PRKN (parkin RBR E3 ubiquitin protein ligase)
- NR1D2 (nuclear receptor subfamily 1 group D member 2)
- ATG10 (autophagy related 10)
- NAV1 (neuron navigator 1)
- MEIS2 (Meis homeobox 2)
- NCOR1 (nuclear receptor corepressor 1)
- TNRC6B (trinucleotide repeat containing adaptor 6B)
- SMCHD1 (structural maintenance of chromosomes flexible hinge domain containing 1)
- PDSS2 (decaprenyl diphosphate synthase subunit 2)
- HOXA3 (homeobox A3)
- MAP2K5 (mitogen-activated protein kinase kinase 5)
- CABIN1 (calcineurin binding protein 1)
- TET3 (tet methylcytosine dioxygenase 3)
- NSD1 (nuclear receptor binding SET domain protein 1)
- DNAAF9 (dynein axonemal assembly factor 9)
- RNF130 (ring finger protein 130)
- LINGO2 (leucine rich repeat and Ig domain containing 2)
- IGF2BP2 (insulin like growth factor 2 mRNA binding protein 2)
- TNRC18 (trinucleotide repeat containing 18)
- ARID1A (AT-rich interaction domain 1A)
- FOXO3 (forkhead box O3)
- ITCH (itchy E3 ubiquitin protein ligase)
- AP2B1 (adaptor related protein complex 2 subunit beta 1)
- JARID2 (jumonji and AT-rich interaction domain containing 2)
- JMJD1C (jumonji domain containing 1C)
- PCM1 (pericentriolar material 1)
- ARHGAP12 (Rho GTPase activating protein 12)
- ZRANB1 (zinc finger RANBP2-type containing 1)
- RAB14 (RAB14, member RAS oncogene family)
- BRWD1 (bromodomain and WD repeat domain containing 1)
- N4BP2L2 (NEDD4 binding protein 2 like 2)
- CALR (calreticulin)
- RERE (arginine-glutamic acid dipeptide repeats)
- FCHSD2 (FCH and double SH3 domains 2)
- ALG9 (ALG9 alpha-1,2-mannosyltransferase)

Decreased expression (100):
- VIM (vimentin)
- GAPDH (glyceraldehyde-3-phosphate dehydrogenase)
- PTMA (prothymosin alpha)
- TMSB10 (thymosin beta 10)
- RPS8 (ribosomal protein S8)
- IER3 (immediate early response 3)
- RPS6 (ribosomal protein S6)
- MT2A (metallothionein 2A)
- LDHA (lactate dehydrogenase A)
- RPLP1 (ribosomal protein lateral stalk subunit P1)
- RPS27A (ribosomal protein S27a)
- MAP1B (microtubule associated protein 1B)
- RPL31 (ribosomal protein L31)
- MKI67 (marker of proliferation Ki-67)
- RPL34 (ribosomal protein L34)
- RPS13 (ribosomal protein S13)
- RPLP2 (ribosomal protein lateral stalk subunit P2)
- VEGFA (vascular endothelial growth factor A)
- CADM2 (cell adhesion molecule 2)
- RAD21 (RAD21 cohesin complex component)
- PEG10 (paternally expressed 10)
- RPS14 (ribosomal protein S14)
- MGP (matrix Gla protein)
- SOX4 (SRY-box transcription factor 4)
- HMGA2 (high mobility group AT-hook 2)
- ENO1 (enolase 1)
- RPLP0 (ribosomal protein lateral stalk subunit P0)
- TCF12 (transcription factor 12)
- FTL (ferritin light chain)
- ACTG1 (actin gamma 1)
- RPL35A (ribosomal protein L35a)
- TPT1 (tumor protein, translationally-controlled 1)
- RPS19 (ribosomal protein S19)
- CENPF (centromere protein F)
- S100A9 (S100 calcium binding protein A9)
- RPL12 (ribosomal protein L12)
- NPM1 (nucleophosmin 1)
- RPS4X (ribosomal protein S4 X-linked)
- FN1 (fibronectin 1)
- RPL37A (ribosomal protein L37a)
- TMSB4X (thymosin beta 4 X-linked)
- RPS23 (ribosomal protein S23)
- FNDC3B (fibronectin type III domain containing 3B)
- HDLBP (high density lipoprotein binding protein)
- RPS24 (ribosomal protein S24)
- RPS11 (ribosomal protein S11)
- NAP1L1 (nucleosome assembly protein 1 like 1)
- HSP90AA1 (heat shock protein 90 alpha family class A member 1)
- SCD (stearoyl-CoA desaturase)
- HNRNPA1 (heterogeneous nuclear ribonucleoprotein A1)
- AHNAK (AHNAK nucleoprotein)
- RPL23 (ribosomal protein L23)
- DLG1 (discs large MAGUK scaffold protein 1)
- HMGA1 (high mobility group AT-hook 1)
- HMGB1 (high mobility group box 1)
- ASPH (aspartate beta-hydroxylase)
- ZNF292 (zinc finger protein 292)
- PGK1 (phosphoglycerate kinase 1)
- LOC102724023 (glutamine amidotransferase class 1 domain containing 3B)
- PAPOLA (poly(A) polymerase alpha)
- RAI1 (retinoic acid induced 1)
- RACK1 (receptor for activated C kinase 1)
- CENPE (centromere protein E)
- NUCKS1 (nuclear casein kinase and cyclin dependent kinase substrate 1)
- RPL37 (ribosomal protein L37)
- AKAP12 (A-kinase anchoring protein 12)
- TPM4 (tropomyosin 4)
- SFTPA2 (surfactant protein A2)
- HSPA9 (heat shock protein family A (Hsp70) member 9)
- RAB7A (RAB7A, member RAS oncogene family)
- HSP90B1 (heat shock protein 90 beta family member 1)
- RPS29 (ribosomal protein S29)
- RPL28 (ribosomal protein L28)
- COG5 (component of oligomeric golgi complex 5)
- SLC5A3 (solute carrier family 5 member 3)
- ZFAND3 (zinc finger AN1-type containing 3)
- FOXC1 (forkhead box C1)
- CUX1 (cut like homeobox 1)
- UBE2H (ubiquitin conjugating enzyme E2 H)
- GLG1 (golgi glycoprotein 1)
- RPL38 (ribosomal protein L38)
- UBA52 (ubiquitin A-52 residue ribosomal protein fusion product 1)
- B2M (beta-2-microglobulin)
- POTEF (POTE ankyrin domain family member F)
- HSP90AB1 (heat shock protein 90 alpha family class B member 1)
- SREK1 (splicing regulatory glutamic acid and lysine rich protein 1)
- ZNF106 (zinc finger protein 106)
- RPS21 (ribosomal protein S21)
- RPL7A (ribosomal protein L7a)
- UBC (ubiquitin C)
- HNRNPU (heterogeneous nuclear ribonucleoprotein U)
- RPL26 (ribosomal protein L26)
- CALD1 (caldesmon 1)
- RPS25 (ribosomal protein S25)
- CWC27 (CWC27 spliceosome associated cyclophilin)
- CD55 (CD55 molecule (Cromer blood group))
- ARL6IP1 (ARL6 interacting reticulophagy regulator 1)
- FAM162A (family with sequence similarity 162 member A)
- ZFP36L1 (ZFP36 like 1 zinc finger CCCH-type)
- ILF3 (interleukin enhancer binding factor 3)
